Irinotecan (hydrochloride)_HOP62
Homo sapiens, Harmonizome dataset Tahoe Therapeutics Tahoe 100M Perturbation Atlas

Irinotecan (hydrochloride) perturbation in HOP62 cell line (Tahoe Therapeutics)

Set type: drug perturbation
Association: gene-drug perturbation associations by differential expression of gene following drug perturbation
Measurement: gene expression by RNA-seq

Increased expression (100):
TRIO, VIM, FAM13A, SERPINE1, NDRG1, TMSB10, PGK1, CD109, FNDC3B, ANKRD12, NAV2, SMAD3, CDCP1, RUNX1, ZNF292, OGA, GRB10, RNF145, ZNF148, TPT1, SHB, COL6A2, SETD5, GBE1, ADM,
ENO1, PTK2, BBX, UBR5, EIF1, PDE10A, GOLGA4, SLC6A6, LRRFIP1, RICTOR, RPL23, NGLY1, JARID2, FLNB, COL6A1, EYA1, ANKRD11, RB1CC1, PLEKHA2, GNPDA1, NDUFV2, ACTG1, EEF1A1, TM4SF1, BNIP3,
RNMT, PTPRM, RPS6, SDK1, LCORL, PTPN14, SPARC, YEATS2, SRRM2, ATP13A3, VEGFA, RPL11, RNF24, RPL9, MGAT5, PAG1, CENPF, HELZ, FHIP1A, TOP2A, RNF149, FOXJ3, HERC3, HLA-B, FNIP1,
CHSY1, PRRC2C, AKT3, HPCAL1, CDK19, WAC, TENT4A, RPS8, AMPD3, ZFHX3, ENO2, TNS1, ARRDC3, MATR3, TMEM165, HIVEP2, ZMIZ1, LIMS1, RPL37A, KDM2A, UBE2E1, AKAP10, ITGA5, MARCHF6, SLC2A1

Decreased expression (100):
- FN1 (fibronectin 1)
- HMGA2 (high mobility group AT-hook 2)
- HSP90B1 (heat shock protein 90 beta family member 1)
- GAPDH (glyceraldehyde-3-phosphate dehydrogenase)
- HSPA5 (heat shock protein family A (Hsp70) member 5)
- CDH13 (cadherin 13)
- LOX (lysyl oxidase)
- CXCL8 (C-X-C motif chemokine ligand 8)
- CD44 (CD44 molecule (IN blood group))
- COL5A1 (collagen type V alpha 1 chain)
- AHNAK (AHNAK nucleoprotein)
- VCL (vinculin)
- CCND1 (cyclin D1)
- GLIS3 (GLIS family zinc finger 3)
- HSP90AB1 (heat shock protein 90 alpha family class B member 1)
- IGFBP3 (insulin like growth factor binding protein 3)
- IER3 (immediate early response 3)
- COL6A3 (collagen type VI alpha 3 chain)
- EXT1 (exostosin glycosyltransferase 1)
- EGFR (epidermal growth factor receptor)
- CANX (calnexin)
- TENM2 (teneurin transmembrane protein 2)
- EGR1 (early growth response 1)
- INTS6 (integrator complex subunit 6)
- NABP1 (nucleic acid binding protein 1)
- NALF1 (NALCN channel auxiliary factor 1)
- BICD1 (BICD cargo adaptor 1)
- ITGA3 (integrin subunit alpha 3)
- SIPA1L3 (signal induced proliferation associated 1 like 3)
- RFX8 (regulatory factor X8)
- ERRFI1 (ERBB receptor feedback inhibitor 1)
- PHLDA1 (pleckstrin homology like domain family A member 1)
- DCBLD2 (discoidin, CUB and LCCL domain containing 2)
- LAMC1 (laminin subunit gamma 1)
- FTL (ferritin light chain)
- CLIC4 (CLIC family member 4)
- APBB2 (amyloid beta precursor protein binding family B member 2)
- TGFB1 (transforming growth factor beta 1)
- BRIP1 (BRCA1 interacting DNA helicase 1)
- DST (dystonin)
- PLOD2 (procollagen-lysine,2-oxoglutarate 5-dioxygenase 2)
- HILPDA (hypoxia inducible lipid droplet associated)
- GFPT2 (glutamine--fructose-6-phosphate transaminase 2)
- RRBP1 (ribosome binding protein 1)
- STC1 (stanniocalcin 1)
- PDIA3 (protein disulfide isomerase family A member 3)
- EFNA5 (ephrin A5)
- TIMP1 (TIMP metallopeptidase inhibitor 1)
- FMN1 (formin 1)
- KPNA4 (karyopherin subunit alpha 4)
- OSMR (oncostatin M receptor)
- GOLGB1 (golgin B1)
- RAI14 (retinoic acid induced 14)
- CAVIN1 (caveolae associated protein 1)
- ACTN1 (actinin alpha 1)
- IQCJ-SCHIP1 (IQCJ-SCHIP1 readthrough)
- FOSB (FosB proto-oncogene, AP-1 transcription factor subunit)
- LRRC23 (leucine rich repeat containing 23)
- DIAPH2 (diaphanous related formin 2)
- ZSWIM6 (zinc finger SWIM-type containing 6)
- ALDH1A3 (aldehyde dehydrogenase 1 family member A3)
- NLK (nemo like kinase)
- ANKUB1 (ankyrin repeat and ubiquitin domain containing 1)
- PDIA4 (protein disulfide isomerase family A member 4)
- GNB1 (G protein subunit beta 1)
- PPP1R10 (protein phosphatase 1 regulatory subunit 10)
- TANC2 (tetratricopeptide repeat, ankyrin repeat and coiled-coil containing 2)
- MAML3 (mastermind like transcriptional coactivator 3)
- ABL2 (ABL proto-oncogene 2, non-receptor tyrosine kinase)
- NT5E (5'-nucleotidase ecto)
- UGDH (UDP-glucose 6-dehydrogenase)
- ADAMTS16 (ADAM metallopeptidase with thrombospondin type 1 motif 16)
- SETX (senataxin)
- SMURF2 (SMAD specific E3 ubiquitin protein ligase 2)
- UACA (uveal autoantigen with coiled-coil domains and ankyrin repeats)
- ATP2A2 (ATPase sarcoplasmic/endoplasmic reticulum Ca2+ transporting 2)
- LOC102724023 (glutamine amidotransferase class 1 domain containing 3B)
- ARIH1 (ariadne RBR E3 ubiquitin protein ligase 1)
- MICAL2 (microtubule associated monooxygenase, calponin and LIM domain containing 2)
- AEBP2 (AE binding protein 2)
- HM13 (histocompatibility minor 13)
- PTMA (prothymosin alpha)
- NFE2L2 (NFE2 like bZIP transcription factor 2)
- CXCL3 (C-X-C motif chemokine ligand 3)
- MORF4L2 (mortality factor 4 like 2)
- NAV1 (neuron navigator 1)
- PABPC1 (poly(A) binding protein cytoplasmic 1)
- IL1B (interleukin 1 beta)
- CSNK1A1 (casein kinase 1 alpha 1)
- MAP1B (microtubule associated protein 1B)
- GOLGA3 (golgin A3)
- ZNF804A (zinc finger protein 804A)
- COL4A2 (collagen type IV alpha 2 chain)
- FAM20C (FAM20C golgi associated secretory pathway kinase)
- RSU1 (Ras suppressor protein 1)
- ENPP1 (ectonucleotide pyrophosphatase/phosphodiesterase 1)
- NAV3 (neuron navigator 3)
- ARF1 (ARF GTPase 1)
- HNRNPC (heterogeneous nuclear ribonucleoprotein C)
- SLC4A7 (solute carrier family 4 member 7)
